# Bimatoprost_MIA PaCa-2

Organism: Homo sapiens
Source: Harmonizome dataset Tahoe Therapeutics Tahoe 100M Perturbation Atlas
Set type: drug perturbation
Association: gene-drug perturbation associations by differential expression of gene following drug perturbation
Measurement: gene expression by RNA-seq

Bimatoprost perturbation in MIA PaCa-2 cell line (Tahoe Therapeutics)

Increased expression (100):
- CAPRIN2 (caprin family member 2)
- PSD3 (pleckstrin and Sec7 domain containing 3)
- PLEKHA4 (pleckstrin homology domain containing A4)
- MT2A (metallothionein 2A)
- RPS12 (ribosomal protein S12)
- ENO1 (enolase 1)
- PRELID2 (PRELI domain containing 2)
- ANGPTL4 (angiopoietin like 4)
- DST (dystonin)
- PDE10A (phosphodiesterase 10A)
- CADM2 (cell adhesion molecule 2)
- SDK1 (sidekick cell adhesion molecule 1)
- SLK (STE20 like kinase)
- TMSB4X (thymosin beta 4 X-linked)
- NFAT5 (nuclear factor of activated T cells 5)
- B2M (beta-2-microglobulin)
- BIRC3 (baculoviral IAP repeat containing 3)
- HSP90AA1 (heat shock protein 90 alpha family class A member 1)
- KMT2E (lysine methyltransferase 2E (inactive))
- DNAJC5 (DnaJ heat shock protein family (Hsp40) member C5)
- RPL37A (ribosomal protein L37a)
- MSN (moesin)
- ASPH (aspartate beta-hydroxylase)
- VCL (vinculin)
- PTP4A2 (protein tyrosine phosphatase 4A2)
- BNIP3L (BCL2 interacting protein 3 like)
- RPL37 (ribosomal protein L37)
- IMMP2L (inner mitochondrial membrane peptidase subunit 2)
- EIF2AK2 (eukaryotic translation initiation factor 2 alpha kinase 2)
- AKAP12 (A-kinase anchoring protein 12)
- RPS27A (ribosomal protein S27a)
- PYGL (glycogen phosphorylase L)
- HLA-B (major histocompatibility complex, class I, B)
- RTTN (rotatin)
- PMEPA1 (prostate transmembrane protein, androgen induced 1)
- HSP90AB1 (heat shock protein 90 alpha family class B member 1)
- PABPN1 (poly(A) binding protein nuclear 1)
- SET (SET nuclear proto-oncogene)
- PRKCE (protein kinase C epsilon)
- F2R (coagulation factor II thrombin receptor)
- RERE (arginine-glutamic acid dipeptide repeats)
- RPL26 (ribosomal protein L26)
- CUX1 (cut like homeobox 1)
- NFKBIA (NFKB inhibitor alpha)
- AMPD3 (adenosine monophosphate deaminase 3)
- SOD2 (superoxide dismutase 2)
- SLC25A37 (solute carrier family 25 member 37)
- PARP14 (poly(ADP-ribose) polymerase family member 14)
- AKAP13 (A-kinase anchoring protein 13)
- ERRFI1 (ERBB receptor feedback inhibitor 1)
- TPRG1 (tumor protein p63 regulated 1)
- RPS6 (ribosomal protein S6)
- RPS18 (ribosomal protein S18)
- PPFIBP1 (PPFIB scaffold protein 1)
- TMTC2 (transmembrane O-mannosyltransferase targeting cadherins 2)
- DNER (delta/notch like EGF repeat containing)
- AREG (amphiregulin)
- PTMA (prothymosin alpha)
- TPM3 (tropomyosin 3)
- EIF5 (eukaryotic translation initiation factor 5)
- ZBTB20 (zinc finger and BTB domain containing 20)
- HIVEP2 (HIVEP zinc finger 2)
- EEF1A1 (eukaryotic translation elongation factor 1 alpha 1)
- BZW1 (basic leucine zipper and W2 domains 1)
- RPL36A (ribosomal protein L36a)
- SERPINE1 (serpin family E member 1)
- PTPN12 (protein tyrosine phosphatase non-receptor type 12)
- ANKRD36 (ankyrin repeat domain 36)
- VMP1 (vacuole membrane protein 1)
- PDE4D (phosphodiesterase 4D)
- AKAP9 (A-kinase anchoring protein 9)
- CTNNB1 (catenin beta 1)
- SERPINA3 (serpin family A member 3)
- PITPNC1 (phosphatidylinositol transfer protein cytoplasmic 1)
- TSC22D1 (TSC22 domain family member 1)
- DSTN (destrin, actin depolymerizing factor)
- POFUT4 (protein O-fucosyltransferase 4)
- MGAT5 (alpha-1,6-mannosylglycoprotein 6-beta-N-acetylglucosaminyltransferase)
- AGAP1 (ArfGAP with GTPase domain, ankyrin repeat and PH domain 1)
- STAT1 (signal transducer and activator of transcription 1)
- CEP290 (centrosomal protein 290)
- SRSF5 (serine and arginine rich splicing factor 5)
- RBM25 (RNA binding motif protein 25)
- GRAMD1B (GRAM domain containing 1B)
- PPP1R15A (protein phosphatase 1 regulatory subunit 15A)
- RABGAP1L (RAB GTPase activating protein 1 like)
- IL1RAPL1 (interleukin 1 receptor accessory protein like 1)
- RPL27 (ribosomal protein L27)
- AKT3 (AKT serine/threonine kinase 3)
- MYO9A (myosin IXA)
- NDRG1 (N-myc downstream regulated 1)
- RFFL (ring finger and FYVE like domain containing E3 ubiquitin protein ligase)
- RPS17 (ribosomal protein S17)
- MYL6 (myosin light chain 6)
- SMYD3 (SET and MYND domain containing 3)
- RAD51B (RAD51 paralog B)
- DPYD (dihydropyrimidine dehydrogenase)
- FMNL2 (formin like 2)
- RPS3 (ribosomal protein S3)
- ZDHHC14 (zDHHC palmitoyltransferase 14)

Decreased expression (100):
GAPDH, HSPA5, TXNRD1, VIM, SRGAP1, DLG1, SMURF2, TMSB10, SCD, CD44, AHNAK, SLC38A2, ACTG1, HSP90B1, POTEF, UAP1, EEF2, EGR1, HDLBP, ERO1A, FTL, PHLDA1, USP34, MAP1LC3B, PABPC1,
FTH1, TMEM123, SEMA3C, ZFP36L1, LMAN1, PTPRF, RGS4, APP, SPAG9, VDAC1, TFPI, LOC112694756, LRPPRC, EHBP1, TOP1, PHLDB2, RAI1, MKI67, ITGB1, GSK3B, ZBTB38, GARS1, SERPINB9, CANX, ANKRD28,
P4HB, BIRC6, IARS1, ZNF217, LOXL2, HPCAL1, FBXO11, CMIP, ACTR2, RUNX1, ZMYND8, EIF4A1, RAB7A, NCEH1, MYC, TAOK1, YBX1, SRGN, ADGRG6, EPHA4, RASAL2, KMT2C, DNTTIP2, RPL8, KDM3A,
LDHA, ANKRD11, PPP2R2A, PRKDC, POLR2A, FLNB, TRIO, RAB27B, NAV2, ANKRD50, SBF2, CENPF, ZMYM2, ECT2, ANKRD17, ZFAND3, AFAP1, RPS8, ARHGAP29, CAPN2, ASAP1, SPRED2, ANLN, STK17A, CAP1
